# Genes Enriched In Quiescent Vs Activated NSCs PMID29983386

Organism: Homo sapiens
Source: Enrichr library HDSigDB Human 2021
Set type: gene signatures collected for Huntington's disease research
Resource: https://www.hdinhd.org/

Genes (456):
ABCA2, ABCG1, ABCG4, ABHD14B, ABHD3, ABLIM1, ABTB2, ACAA2, ACADVL, ACSBG1, ACSL3, ACSL6, ADAMTS4, ADCYAP1R1, ADORA2B, AGL, AGMO, AGPAT3, AGPAT5, AK4, AK4P3, ALDH2, ALDH6A1, ALDH7A1, ALDOA,
ALDOC, AMN1, ANK2, ANK3, ANKS1B, AOX1, APC2, APLP1, APP, APPL2, AQP4, ARAP2, ARHGAP26, ARHGEF17, ARHGEF4, ARSA, ASAH1, ASTN2, ATP13A4, ATP1A2, ATP1B1, ATP1B2, ATP6V0B, ATP6V0C, ATP8A1,
BAALC, BRINP3, BTBD17, C1QL3, CABLES1, CACNA2D2, CADM1, CADM2, CALM1, CALM2, CALM3, CALR, CARMIL1, CASKIN1, CASKIN2, CCDC80, CCN1, CD151, CD302, CD38, CD47, CD81, CDC37L1, CDH10, CDH19,
CDH20, CHCHD10, CHN2, CHPT1, CLMN, CLU, CNP, COG3, COL1A1, COTL1, CPEB2, CPEB3, CPEB4, CRIM1, CROT, CRYM, CSGALNACT1, CSPG5, CTSL, CTSV, CTXND1, CXCL14, CYP2J2, CYP4F11, CYP4F12,
CYP4F2, CYP4F3, CYP4V2, CYP7B1, CYSTM1, DAAM2, DCLK1, DDHD1, DDHD2, DEGS1, DEXI, DGKH, DHRS3, DHRS7, DIO2, DLG1, DMP1, DNER, DOCK10, DOCK5, DOP1B, DPYSL4, ECE1, EDNRA, EDNRB,
EMC1, ENHO, ENPP2, EOGT, EPAS1, EPB41L3, EPHX2, EPS8, ERMN, EVI2A, F3, FADS6, FAM107A, FAM228B, FBH1, FBXO10, FBXO2, FCGRT, FERMT2, FGF1, FGFR2, FGFR3, FJX1, FKBP10, FOLH1,
FOLH1B, FUT9, FXYD1, FZD2, FZD6, GAA, GABBR1, GABRB1, GABRG1, GALNT4, GDE1, GDF10, GHR, GJA1, GJB2, GLMP, GLUL, GNA12, GNAI1, GNAO1, GNB5, GPAM, GPHN, GPM6A, GPR146,
GPR155, GPRC5B, GRID2, GRM3, GSN, GUCY1A1, H2BC10, H2BC11, H2BC21, H2BC4, H2BC5, H2BC6, H2BC7, H2BC8, HACD3, HAPLN1, HBEGF, HEPACAM, HEXB, HLF, HSD11B1, ID2, IDS, IFIT3, IL33,
IRAK2, ITGAV, ITGB5, ITIH5, ITM2B, ITPR2, KALRN, KANK1, KCNA2, KCNMA1, KCTD21, KIAA0930, KIF1B, KIF1C, KIRREL3, KLF9, LAMP1, LAMP2, LAPTM4B, LCAT, LDHB, LENG8, LFNG, LGI4, LIFR,
LIMCH1, LIPA, LMBRD1, LRIG1, LRP4, LRRN2, LYPD6, MAG, MALAT1, MAN2B2, MAOA, MAP7, MAP7D1, MAPK8IP3, MBNL2, MBP, MEGF10, MFAP3L, MFGE8, MGAT4A, MGAT5, MICALL2, MID2, MMD, MMD2,
MOG, MSI1, MSMO1, MT3, MYO1D, MYORG, NAAA, NAGA, NAT8, NAT8B, NCAM1, NCAM2, NCAN, NDP, NDRG1, NEAT1, NEDD4L, NIPA1, NKIRAS1, NR1D1, NRCAM, NTM, OAF, OLFML1, OLIG1,
OPALIN, OS9, P2RX4, PAPSS2, PAQR7, PCDH10, PCDH7, PCDH9, PCDHB11, PCDHB12, PCYT1B, PDE8A, PDE8B, PDGFRB, PEDS1, PEDS1-UBE2V1, PHLDA3, PHLPP1, PHYHIPL, PIGS, PIP4K2A, PITPNC1, PLA2G7, PLCD1, PLD2,
PLPP3, POC1B-GALNT4, POMT2, PPIL6, PPP1R16B, PPP1R3G, PPP2R2B, PREX2, PRNP, PSAP, PTCH1, PTGDS, PTN, PTPRD, PTTG1IP, PYGB, QKI, RAB31, RARRES1, RARRES2, RASA2, RASGRP1, RBL2, RBMS1, RDH14,
RETREG1, RGCC, RGMA, RNF13, RORA, RORB, RPE65, RRBP1, S1PR1, SASH1, SCAMP1, SCD, SCG3, SCN2B, SDC2, SDC4, SDF2, SDHAF2, SELENOP, SELENOS, SEMA4A, SEPTIN4, SERINC1, SESN1, SEZ6L2,
SGCB, SGIP1, SGMS1, SHISA9, SLC12A4, SLC13A5, SLC15A2, SLC1A2, SLC1A3, SLC1A4, SLC20A1, SLC22A4, SLC24A3, SLC25A53, SLC27A1, SLC29A3, SLC2A1, SLC30A1, SLC35F6, SLC38A3, SLC39A12, SLC39A14, SLC44A1, SLC46A3, SLC4A4,
SLC6A1, SLC6A11, SLC7A10, SLC7A11, SLC7A2, SLC9A9, SMIM3, SMPDL3A, SOAT1, SOD3, SOX9, SPARCL1, SPART, SPCS3, SPOCK1, SPOCK3, SPTBN1, SQOR, SRC, ST6GAL1, ST6GALNAC5, STK38L, STT3B, STXBP3, SYCP3,
SYNE1, TIMP3, TK2, TLCD4, TLR3, TM2D2, TMEM100, TMEM106B, TMEM129, TMEM151A, TMEM164, TMEM176A, TMEM229A, TMEM278, TMEM47, TMEM50B, TMEM63A, TMEM8B, TMOD2, TMX3, TNIK, TNS1, TOX2, TPPP, TPRKB,
TRIL, TRPM3, TSPAN15, TSPAN2, TSPAN7, TSPAN9, TTR, TTYH1, TTYH3, UGP2, UGT1A1, UGT1A10, UGT1A3, UGT1A4, UGT1A5, UGT1A6, UGT1A7, UGT1A8, UGT1A9, UGT8, VAMP8, VCAM1, VIPAS39, VWA1, WASHC2A,
WASHC2C, WFS1, WLS, WNT7B, XPR1, ZNRF3

Study: PMID:29983386
